CPC016 ASC 24H-sb 218078-10.0
Homo sapiens, Enrichr library LINCS L1000 Chem Pert

Set type: genes differentially expressed after treatment with a drug or compound
Resource: https://clue.io/

Up-regulated or higher (36):
CEP57, SFI1, TRPM3, UGDH, PPIA, ZNF821, NR0B2, COX7B, DTL, CCNC, NRP1, PPP2R5B, LPAR2, NR0B1, CHML, ZWILCH, GABBR1, CACNA1G, ARHGAP22, KLHL35, GEMIN4, BNC2, NAV2, AKR1C1, ALDH3B1,
KCNF1, COX7A2, FAM13B, DNAJC16, ARHGAP19, ZNF83, ERBB3, BBLN, SPATA6, PPFIBP2, HUS1

Down-regulated or lower (72):
ABHD6 ADRB2 AIRIM AKT1 ANKRA2 AOX1 APOOL ARHGAP33 ARHGEF3 BAD BMP3 CACNB1 CAT CCL5 CDC14B CDC16 CDC20 CHEK1 CLTA CREBL2 DDX4 DLEC1 DRAM1 DUSP4 EGR1
EHMT1 EIF2B3 EIF5A ENPP1 EPAS1 FAM149B1 FAM222B GFAP GHR GLRX5 GNG5 GRN HLF IGFBP1 IGFBP2 KIF17 LDB3 LPGAT1 LRRC15 MAP2K2 MAP3K4 MAPKAPK5 NALF2 NCR3 NKAPD1
NRF1 PDIA6 PPP1R14B PREPL RETREG2 SH3BP5 SLC5A6 SOCS2 SPP1 TENT4A ZNF329 ZNF839 ZNF84 ZNHIT1 ZNRF4 ZP2 ZPBP ZRSR2 ZSCAN12 ZSCAN16 ZYX ZZEF1
